Organism: Homo sapiens
Source: Enrichr library RNAseq Automatic GEO Signatures Human
Set type: genes differentially expressed between conditions of a GEO RNA-seq study

Up-regulated or higher (250):
AARD, ABI3BP, ACTA2, ADAM12, ADM2, AK5, ALDH1L2, APCDD1, ARHGAP17, ARHGEF3, ARMCX2, ARRDC3, ATOSB, ATP8B1, ATP9A, ATXN1, BBX, BCAM, BGN, BMERB1, BNIP3L, BRINP1, BSDC1, C1orf198, CA12,
CALCOCO1, CARMIL1, CAT, CBLB, CCDC80, CCNG2, CD24, CDH18, CDH3, CDH6, CDK19, CDK5RAP2, CDON, CEBPD, CHAC1, CHD2, CHD3, CHD6, CLIC4, CLIP3, CLMN, CNKSR3, CNTNAP1, CNTNAP3, COL12A1,
COL5A1, COL5A2, COL6A3, CREB5, CRISPLD1, CSGALNACT1, CTDSP2, DBN1, DCHS1, DCLK1, DDIT4, DDR2, DENND2B, DEPP1, DOK6, DSG2, DSTYK, DYRK1B, EDIL3, EFEMP1, EFNB3, EPHA4, EPHA5, ERFE, ERRFI1,
FAM171B, FAM234A, FBLIM1, FBN1, FBXO32, FCHSD1, FNDC1, FSTL1, FYN, GAREM1, GASK1B, GDF15, GFRA1, GLG1, GLIPR2, GM2A, GNG2, GOLGB1, GSDME, GSN, GUCY1A2, GXYLT2, HBP1, HECA, HERPUD1,
HES6, ITGB4, JAG1, KANK2, KCNIP1, KCNMB4, KLF9, KLHL24, KRT7, LAMB2, LAYN, LOXL2, LPAR1, LPCAT1, LRATD1, LRP1, LRRC8C, LRRN1, MAGED1, MARCKS, MARF1, MCAM, ME1, MEST, MFF,
MFSD6, MITF, MOSPD1, MOXD1, MRTFB, MTURN, MXD4, MXI1, MYL9, MYLK, NAMPT, NATD1, NBR1, NEDD9, NFATC4, NFE2L1, NHSL3, NKD2, NKX6-1, NLGN4X, NOTCH3, NPR2, NPR3, NRBP2, NRP2,
NTN1, NTNG1, NUCB1, NUDT4, OLFML2A, OSMR, P3H2, P4HA2, PAM, PAPSS2, PBXIP1, PCDH18, PCDH20, PCDHB2, PCLO, PDCD4, PDE1C, PDE5A, PDZRN3, PHGDH, PHLDB2, PIK3R3, PJA2, PKIG, PLAT,
PLEKHF1, PLOD1, PLP1, PLPP1, PNMA2, PNRC1, PPL, PPM1H, PPP1R3C, PPP1R9A, PRAG1, PRSS12, PRUNE2, PSAT1, PTGFR, PXDN, RAB23, RAI14, RCAN1, RCN3, RECK, RHOBTB1, ROBO2, RPS6KA2, RSPO3,
SALL2, SASH1, SCD5, SDC3, SELENOM, SEMA3A, SERPINH1, SERPINI1, SESN2, SEZ6L2, SFRP1, SH3PXD2B, SIX5, SLC16A3, SLC7A11, SLFN5, SMIM14, SMTN, SOX4, SPARC, ST6GAL1, SUMF1, SVEP1, SYNE2, TAGLN,
TCAF1, TEAD3, TES, TFDP2, THBS2, THSD4, TIMP2, TMCC2, TMTC1, TNFSF15, TNS2, TPM2, TPP1, TSPYL5, TUBA1A, TUBB4A, TUSC3, UBFD1, VAV3, VKORC1, VLDLR, YPEL3, ZFP64, ZFP90, ZNF395

Down-regulated or lower (250):
ADAM19 ADAP1 ADGRE5 ADO AGPAT3 AJUBA AKAP11 AMIGO2 AMMECR1 APOL6 AREL1 ARHGAP26 ARHGAP31 ARSI ATP2B1 ATP2B2 B3GALT5 BAMBI BCAR3 BDKRB1 BDNF BIRC3 BMAL2 BMP4 BORA
BRMS1 CARD10 CBR3 CCDC86 CCNA1 CCND1 CD70 CDK6 CH507-9B2.5 CHST11 CISD1 CKAP2 CLMP COL13A1 COL7A1 CPT1A CRYBG1 CSTB CXCL1 CXCL5 CYP1B1 DACT1 DDX10 DDX21 DDX56
DGKH DHX37 DIS3 DKC1 DLAT DMRTA2 DNAJC15 DNAJC3 DOCK5 DOP1B DSP DUSP7 DYRK1A EFNB2 EFR3B EHD1 ELF1 ELF4 ELFN2 ENPP1 EPHA2 ERCC2 EXT1 F2RL1 FARSA
FERMT1 FGF2 FHL2 FNDC3A FOSL1 FRMD4A GALNT7 GATA3 GCNT1 GFPT2 GLUL GNG11 GNG5 GPR180 GRIN2A GRWD1 H2AC25 HERC5 HHIP HMCN1 HOXA10 HOXA11 HOXA9 HR HS3ST3B1
HSPH1 IDE IER5 IFIT1 IFIT5 INTS6 IRAK1 ITGA10 ITGA6 KCNQ5 KIAA1671 KLF5 KLHL21 KPNA3 LMO4 LRR1 LTAP1 LTBP2 LYAR MALT1 MAPKAPK2 MAST4 MET MICAL3 MICU2
MLPH MYCBP2 MYH15 MYPN NCEH1 NCOA4 NEBL NET1 NFKBIA NGEF NID2 NOC3L NOL6 NOP16 NOP2 NT5E NTSR1 NUP58 OASL OLFM1 OXTR PAQR5 PDLIM1 PDXK PDZD8
PGF PHACTR2 PITPNM1 PITRM1 PITX1 PLAU PLK2 PLPP4 PLXDC1 PMAIP1 PMEPA1 PNMA1 PNPT1 PODXL POLR1G POMP POP1 PPP1R15B PRDM8 PRNP PRPF3 PRSS23 RAB7B RBM26 RFC3
RIGI RIMS2 RIN2 RIOK1 RNASEH2B RNF6 RPP25 RRP1 RRP12 RRP9 RSAD2 RUNX1 SACS SAMD11 SAMD9 SAP18 SATB2 SEC14L2 SEMA3C SFPQ SH2B3 SHB SHISA2 SHISAL1 SIK1
SIM2 SKA3 SLC16A1 SLC19A1 SLC20A1 SLC25A32 SLC30A1 SLC35F2 SLC43A3 SLC5A6 SLC7A1 SLIT2 SMAD7 SOAT1 SOCS6 SP110 ST3GAL4 STK10 STK24 SUGT1 TAP1 TASOR2 TBC1D4 TCF7 TFDP1
TGFBR2 TGM2 THAP12 THSD1 TIPARP TJP2 TMEM158 TMEM201 TMX2 TNFRSF12A TSC22D1 TYMP UPP1 URB2 USP18 VANGL1 VPS36 WNT5B WNT7B XPO4 ZC3HAV1 ZCCHC2 ZNF365 ZNF704 ZNFX1

Gene list: Pten Redistributing Polymerase Occupancy GSE124658 3
Study: GSE124658
